UBE2L3
Homo sapiens, CM4AI KOLF21J CRISPRi Gene Perturbation Atlas, Harmonizome

Up-regulated genes (283):
A2ML1, ABCA4, ABCC2, ABCC3, ABHD1, ACRBP, ACY3, AGBL1, AHCYL1, AHRR, ALS2CL, ANKRD30B, ANKRD61, APBB1IP, APOB, APOBEC3H, APOL3, ARHGDIB, ASPDH, ATG9A, ATXN7L1, B4GALNT2, BARX1, BEND3, BEND5,
BNIP5, BTC, C17orf114, C2orf72, C9orf57, CAMSAP3, CAPN14, CARD18, CBLB, CCDC63, CCN5, CD19, CD36, CDC123, CDH17, CDK17, CEACAM8, CERKL, CFAP221, CFAP43, CFAP73, CHRNB3, CIDEB, CLC, CLEC6A,
CLIC5, CORO6, COX6A2, CRIP1, CRIPT, CTSS, CYP2C8, CYP2E1, DBH, DCDC2B, DCST2, DEFB134, DEPDC7, DGCR6, DKK2, DLX4, EDN2, EGFLAM, ELFN1, EMCN, ENC1, ENDOU, EPX, FAM186B, FAM209B,
FAM228A, FAM240C, FAM86B2, FAS, FCGR2A, FCMR, FDFT1, FGF8, FGF9, FIBIN, FKBP10, FMO3, FNBP1L, FOXC1, FOXD1, FXYD3, G3BP1, GABRB1, GALR2, GALR3, GATA4, GBX2, GDF6, GDF9, GDPGP1,
GHRHR, GLYATL1B, GNG8, GOLGA6C, GSDMA, GSK3A, GYPE, HLX, HMX3, HNRNPH1, HOMER2, HSPA1L, HTD2, HTR6, IFI16, IFIT2, IKZF3, IL18R1, INHBA, IP6K3, ITGA10, ITGAM, ITGB3, ITIH6, KCND3,
KCNG2, KCNJ1, KLF2, KLHL10, KNG1, KY, LAMB3, LBX2, LCN10, LEMD1, LIF, LITAFD, LMOD2, LOC730098, MAGEE1, MAMDC4, MAPK11, MBOAT7, MEOX2, MFSD6L, MIA, MINAR2, MINDY4B, MORN5, MOV10L1,
MS4A12, MYADML2, MYLK3, MYOCOS, MYOM3, MYT1L, MYZAP, NBPF8, NEDD1, NGFR, NHLRC1, NOBOX, NOXRED1, NPB, NPFFR1, NPIPA9, NR1I3, NUTM2G, NYAP2, NYX, OR2A25, OR2AG1, OR4D1, ORM2, OVGP1,
P2RY8, PARP3, PCDHAC2, PEAK3, PEBP4, PEX39, PFN4, PIERCE1, PIK3R6, PITX1, PIWIL4, PKD2L1, PLA1A, PLB1, PLEKHA2, POU3F3, PRL, PRODH, PRR14L, PRRG1, PRSS27, PSMA8, PSMD14, PTAFR, PTGDR2,
PTGDS, PTP4A1, PTPN20, PTX3, QRFP, RAB27B, RAB44, RAET1E, RAI14, RASA4B, RASL11A, RFPL3, RGS22, RHOJ, ROBO4, RP1, RRAD, RUNX3, S100Z, SAMD11, SCIN, SCRT2, SEL1L2, SERPINA12, SERPINB4,
SFTPD, SH2D1A, SH2D7, SHISA4, SIX5, SLC15A5, SLC22A11, SLC22A6, SLC22A9, SLC25A45, SLC2A2, SLC31A2, SLC35D3, SLC38A8, SLC46A3, SLC9C2, SLCO1B3, SLITRK3, SMIM17, SMIM45, SOX30, SPATS1, SPEF1, SPEF2, SPINT4,
SPMAP2L, ST8SIA3, SUZ12, SYT5, TBC1D26, TBC1D9, TBKBP1, TDRD6, TMEM139, TMPRSS15, TNFSF10, TNN, TOPAZ1, TRHR, TRIM73, TRPV2, TSHZ1, TYMP, UBE2Z, USP26, USP4, USP8, VSTM2B, WNT8B, XK,
ZAN, ZG16, ZNF221, ZNF366, ZNF408, ZNF442, ZNF671, ZNF843
